Gene list: Mouse liver 6 months vs 26 months GSE20425 aging:366
Species: Mus musculus
Database: Enrichr library Aging Perturbations from GEO
Study: GSE20425
Set type: genes differentially expressed between older and younger samples
Resource: http://www.ncbi.nlm.nih.gov/geo/

Up-regulated or higher (304):
A4galt Abracl Adgre1 Aldh1a7 Alg2 Apbb1ip Apcs Apoa4 Aqp8 Asah1 Atp11a AW112010 Bag3 BC004004 BC094435 Bcl6 Bmal1 Btg1 C1qa C1qb C1qc C4bp Camp Ccdc117 Ccl2
Ccng2 Ccr2 Ccr5 Cd14 Cd302 Cd52 Cd53 Cd5l Cd74 Cd9 Ceacam2 Cerk Ces1g Cfi Cfp Chka Cited2 Clca1 Cldn1 Clec4f Clp1 Cog6 Cpeb2 Cstf3 Ctla2a
Ctla2b Ctsc Ctss Cxcl1 Cxcl13 Cxcl14 Cxcl9 Cyba Cyp26a1 Cyp2b9 Cyp51 Ddit3 Crp Dnajb1 Dnajb9 Efna1 Lbp Eif1a Eif2ak3 Elane Elovl3 Elovl5 Enpp1 Epb41l4aos Erbb3
Evi2a Fabp5 Fas Fdft1 Fermt2 Ficd Folr2 Fxn Fxyd5 G6pdx Gale Gas2 Gas6 Gbp2 Gbp2b Gbp3 Gbp7 Gdap2 Gem Gldc Gm10845 Gm13430 Gm4354 Gm7334 Gml
Gna14 Golph3l Grm8 H2-Aa H2-Ab1 H2-Ea H2-Eb1 H2-Q2 H2-Q7 H2-Q8 H2-T11-ps H2-T22 H2az2 Hmgcs1 Hmgn1 Hmox1 Hsd11b1 Hspa1b Htatip2 Id2 Idi1 Ifi211 Ifi27 Ifi27l2a Ifi47
Ifih1 Igha Ighg1 Ighg2b Ighm Ighv1-54 Ighv1-74 Igkc Igkj1 Igkv12-46 Igkv4-55 Igkv4-58 Igkv4-59 Igkv4-72 Igkv4-74 Igkv6-15 Igkv6-23 Iglc2 Igtp Iigp1 Il10rb Il18bp Il1b Il1rn Irf1
Irf7 Irf9 Irgm1 Irgm2 Isg15 Isyna1 Itgb2 Jchain Kctd12 Kif22 Klf10 Klf6 Laptm5 Lbr Lcn2 Lgals1 Lgals3 Lgals3bp Lgalsl Lgmn Lilrb4b Litaf LOC100046359 LOC100503923 LOC100504882
LOC433053 LOC544903 LOC634594 LOC674800 Lpgat1 Lst1 Lta4h Ly6a Ly6e Lyz2 Marco Mela Mpeg1 Msmo1 Mvd Ndrg1 Nedd4l Net1 Nfe2l2 Nfil3 Nfkbiz Nfyb Ngp Noct Npc2
Hrg Nsdhl Nudt4 Id3 Orm2 Orm3 Osmr Pdia4 Pdia5 Piga Pik3c2g Plac8 Plscr1 Pltp Pnp Pnrc1 Pnrc2 Ppp1r3c Ppp2cb Prkd3 Prlr Pros1 Prtn3 Psma5 Psmb8
Psmb9 Pter Ptgs1 Rab9 Rac1 Rad23b Rad51b Rad9a Raet1a Rassf1 Rbp1 Rdh11 Rgs2 Rhou Rnf11 Rnf34 S100a8 S100a9 Saa-ps Saa2 Saa3 Scd1 Selenbp2 Septin10 Septin7
Serpina12 Spic Serpinb9 Serping1 Sgip1 Spp1 Sgpp1 Shisa5 Siah2 Slc30a5 Slc3a1 Slc44a1 Slc66a3 Slfn2 Snx6 Socs3 Spata13 Spcs2 Spg21 Sppl3 Sqle Srgn Srp9 St6gal1 Stat1 Stmp1
Stx5a Sumo3 Tab2 Tars1 Tbc1d24 Tcf12 Tfpi2 Tgif1 Tgtp1 Tm7sf3 Tmem176a Tmem176b Tmsb4x Tra2b Tyrobp Ubb Unc119b Usp18 Vbp1 Vnn1 Vnn3 Vps37c Vps4b Wfdc2 Zbtb16
Zfp207 Zfp36l1 Zfp53

Down-regulated or lower (296):
2510039O18Rik A430005L14Rik Abcc2 Acot1 Acsl1 Acsl4 Acsm3 Actb Actg1 Acvr1 ADSS Aff4 AI503316 Ak4 Akap9 Alas1 Aldob Alpl Amd2 Ankrd13c Ankrd33b Apba3 Apob Por Arg1
Arhgef1 Arl3 Asl Tat Atg5lrt Azin1 Bhlhe40 Bms1 Bnip3 Ca1 Ca14 Ca3 Ca5a Casp8 Cbr1 Ccn2 Cdip1 Cebpb Cebpd Ces3a Chd7 Cipc Cish Clk4 Cnn3
Coq3 Cpox Cps1 Cst9 Cyp1a2 Cyp2a5 Cyp2f2 Cyp2j5 Cyp3a11 Cyp3a16 Cyp4a10 Cyp7a1 Cyp8b1 D18ERTD232E Dbp Dbt Ddx3y Ddx51 Decr1 Dgka Dhx36 Dido1 Dio1 Dnaaf10 Dnajb11
Dnajc21 Dock5 Dohh Dusp1 Eci2 Egr1 Elovl2 Elovl6 Erdr1x Ergic1 Ergic2 Fam20c Fh1 Fkbp5 Fmo1 Fmo5 Fnbp4 Fos Foxa3 Ftsj3 Furin G6pc1 Gadd45g Rgs16 Gfra1
Gm14326 Gna12 Gpat4 Grem2 Gstp1 Gstt2 Gtpbp4 Hagh Hamp Hbb-b2 Hes6 Hhex Hip1r Hivep1 Hmgcr Hmgcs2 Homer2 Hsd3b5 Hsd3b6 Hspa8 Hycc2 Ier2 Ifrd1 Igfbp1 Ivns1abp
Kdelr2 Keg1 Kif5b Klf13 Kpna2 Lap3 Lifr Lima1 LOC100048884 LOC67527 Lpin1 Lpin2 Lrrc58 Macir Mafb Mafg Map3k5 Gck Mcm10 Med1 Mgst1 Mia2 Minpp1 Mlec Mmp15
Mrpl13 Mrpl44 Mrps2 Mt1 Mttp Mup3 Mup5 Mup7 Mxi1 Naa15 Ncor2 Nfix Nmd3 Nnmt Nnt Myc Nono Npc1 Nr1d2 Nr1i3 Nr2f2 Nrep Nsun2 Nucks1 Nup188
Odc1 Onecut1 Pah Pak1ip1 Paqr7 Pck1 Pdcd4 Pde9a Per1 Per2 Pex11a Pfdn2 Pfkfb1 Pgap2 Phlda1 Pik3r1 Pikfyve Pim3 Pmpcb Rbp4 Ppan Ppib Ppnr Ppp1r15b Pptc7
Prdx6 Prox1 Prpf4b Ptma Pycr3 Rab5b Raly Ranbp9 Rapgef4 Rbm25 Rbm39 Rcan1 Rcl1 Reep6 Retsat Zfp36 Rorc Rreb1 Saa4 Sar1b Sdc4 Selenbp1 Sephs2 Serpina3k Sf3a1
Sgk1 Shc3 Shoc2 Siae Slc12a2 Slc20a1 Slc22a28 Slc22a30 Mup1 Slc25a25 Slc25a51 Slc26a1 Slc27a2 Slc2a2 Slc37a4 Slc38a2 Slc7a2 Smap1 Smarca2 Smn1 Snd1 Sod1 Xdh Sparc Srebf1
Srsf5 Srsf6 Srst St3gal3 St3gal4 St3gal5 St6galnac2 Stat6 Stk16 Sult5a1 Syt1 Me1 Tdo2 Tef Tgfa Thrsp Tial1 Timm9 Tle1 Tmem119 Tmem35b Tnfaip6 Tnfrsf1b Trim41 Trp53inp2
Tsc22d1 Tsku Ttc7b Txlng U2af1 Uck2 Ugt2b34 Ugt2b5 Uox Upp2 Uri1 Usp1 Usp10 Usp2 Vegfa Vmp1 Wee1 Wtap Wwc1 Xlr3b Zfp276
